Organism: Homo sapiens
Source: Harmonizome dataset Carcinogenome Chemical Perturbation Carcinogenicity Signatures
Set type: small molecule perturbation
Association: gene-small molecule perturbation associations by differential expression of gene following small molecule perturbation
Measurement: gene expression by L1000 assay

Increased expression (7):
- P4HTM (prolyl 4-hydroxylase, transmembrane)
- NOL3 (nucleolar protein 3)
- SMARCD2 (SWI/SNF related BAF chromatin remodeling complex subunit D2)
- H2BC12 (H2B clustered histone 12)
- TXNL4B (thioredoxin like 4B)
- AMDHD2 (amidohydrolase domain containing 2)
- CYCS (cytochrome c, somatic)

Decreased expression (14):
- ST6GALNAC2 (ST6 N-acetylgalactosaminide alpha-2,6-sialyltransferase 2)
- PCNA (proliferating cell nuclear antigen)
- LDHD (lactate dehydrogenase D)
- STUB1 (STIP1 homology and U-box containing protein 1)
- EGF (epidermal growth factor)
- FGFR4 (fibroblast growth factor receptor 4)
- MAP4K4 (mitogen-activated protein kinase kinase kinase kinase 4)
- DHRS7 (dehydrogenase/reductase 7)
- MAPK13 (mitogen-activated protein kinase 13)
- GDF15 (growth differentiation factor 15)
- ZNF586 (zinc finger protein 586)
- RAI14 (retinoic acid induced 14)
- ADI1 (acireductone dioxygenase 1)
- IARS2 (isoleucyl-tRNA synthetase 2, mitochondrial)

Gene list: CRCGN013_HEPG2_24H:G05
choline chloride 2.51 um perturbation at 24 h in HEPG2 (Carcinogenome)
